Organism: Homo sapiens
Source: Harmonizome dataset Tahoe Therapeutics Tahoe 100M Perturbation Atlas
Set type: drug perturbation
Association: gene-drug perturbation associations by differential expression of gene following drug perturbation
Measurement: gene expression by RNA-seq

Increased expression (100):
EGFR HSP90B1 INTS6 THSD4 HSP90AA1 SLTM PITPNC1 GAPDH CXCL8 CEMIP PDE4D GRAMD1B HIVEP2 ARIH1 KCNMA1 ZSWIM6 ELL2 TPT1 HOMER1 PM20D1 FNDC3B NFKB1 PABPC1 HSP90AB1 ENO1
MACF1 TANC2 IMMP2L SMYD3 ERRFI1 SMAD3 MYOF SAMD4A SHANK2 MCL1 FAM13A AKAP13 NAP1L1 ATF6 SIPA1L1 APLP2 CAPZA2 TNFAIP8 BCAR3 FUS HSPA8 GPHN HNRNPA2B1 GBE1 HERC4
SPAG9 MCTP1 HSPD1 ABL2 P4HA1 RAB7A MYO1E EXT1 SIK3 FNDC3A ANXA1 DOCK1 HNRNPU ABTB2 RIMS2 NEDD4L NABP1 TTC3 DSCAM RAD51B ANKRD37 GULP1 BMP6 HNRNPH1 BABAM2
GOLGB1 MT2A JMJD1C DOCK5 DDIT4 ETS1 JUN ATP1B3 CRIM1 CSNK1A1 ASAP1 PDLIM5 KMT2E WWOX CCSER1 RALGAPA1 AKAP12 SHB CANX PYGL PTMA MAP7 RPS3 NPM1 RERE

Decreased expression (100):
- TXNRD1 (thioredoxin reductase 1)
- ERO1A (endoplasmic reticulum oxidoreductase 1 alpha)
- LAMC2 (laminin subunit gamma 2)
- OSMR (oncostatin M receptor)
- FTH1 (ferritin heavy chain 1)
- CYP24A1 (cytochrome P450 family 24 subfamily A member 1)
- LRP1B (LDL receptor related protein 1B)
- RAB27B (RAB27B, member RAS oncogene family)
- PTGS2 (prostaglandin-endoperoxide synthase 2)
- PHLDA1 (pleckstrin homology like domain family A member 1)
- LAMA4 (laminin subunit alpha 4)
- GPRC5A (G protein-coupled receptor class C group 5 member A)
- NDRG1 (N-myc downstream regulated 1)
- TMSB10 (thymosin beta 10)
- TMEM165 (transmembrane protein 165)
- EGR1 (early growth response 1)
- PATJ (PATJ crumbs cell polarity complex component)
- ZMYND8 (zinc finger MYND-type containing 8)
- GCLC (glutamate-cysteine ligase catalytic subunit)
- TMTC2 (transmembrane O-mannosyltransferase targeting cadherins 2)
- LOC112694756 (uncharaterized LOC112694756)
- MKI67 (marker of proliferation Ki-67)
- AKR1C1 (aldo-keto reductase family 1 member C1)
- DDX17 (DEAD-box helicase 17)
- SEMA4B (semaphorin 4B)
- CES1 (carboxylesterase 1)
- MGAT4C (MGAT4 family member C)
- RIN2 (Ras and Rab interactor 2)
- NDE1 (nudE neurodevelopment protein 1)
- ADGRF1 (adhesion G protein-coupled receptor F1)
- BRWD1 (bromodomain and WD repeat domain containing 1)
- CAMTA1 (calmodulin binding transcription activator 1)
- RICTOR (RPTOR independent companion of MTOR complex 2)
- STAT1 (signal transducer and activator of transcription 1)
- ANKRD10 (ankyrin repeat domain 10)
- SCD (stearoyl-CoA desaturase)
- H1-0 (H1.0 linker histone)
- ARL5B (ARF like GTPase 5B)
- MGST1 (microsomal glutathione S-transferase 1)
- NPC1 (NPC intracellular cholesterol transporter 1)
- PKM (pyruvate kinase M1/2)
- KRT8 (keratin 8)
- IGFBP3 (insulin like growth factor binding protein 3)
- LANCL2 (LanC like glutathione S-transferase 2)
- ST14 (ST14 transmembrane serine protease matriptase)
- ZBTB20 (zinc finger and BTB domain containing 20)
- NGLY1 (N-glycanase 1)
- KMT2A (lysine methyltransferase 2A)
- CAB39 (calcium binding protein 39)
- PGK1 (phosphoglycerate kinase 1)
- MARF1 (meiosis regulator and mRNA stability factor 1)
- SLC38A1 (solute carrier family 38 member 1)
- WDR45B (WD repeat domain 45B)
- SREBF2 (sterol regulatory element binding transcription factor 2)
- TENT5A (terminal nucleotidyltransferase 5A)
- CPEB2 (cytoplasmic polyadenylation element binding protein 2)
- MYL12A (myosin light chain 12A)
- ARHGAP32 (Rho GTPase activating protein 32)
- FRMD4B (FERM domain containing 4B)
- GNPDA1 (glucosamine-6-phosphate deaminase 1)
- BRWD3 (bromodomain and WD repeat domain containing 3)
- RSF1 (remodeling and spacing factor 1)
- PPFIA1 (PPFI scaffold protein A1)
- PTEN (phosphatase and tensin homolog)
- RAP2B (RAP2B, member of RAS oncogene family)
- PERP (p53 apoptosis effector related to PMP22)
- RAB1A (RAB1A, member RAS oncogene family)
- ZFAND6 (zinc finger AN1-type containing 6)
- TKT (transketolase)
- ABLIM1 (actin binding LIM protein 1)
- GCLM (glutamate-cysteine ligase modifier subunit)
- SBF2 (SET binding factor 2)
- ADAR (adenosine deaminase RNA specific)
- PPP6R2 (protein phosphatase 6 regulatory subunit 2)
- CCNL1 (cyclin L1)
- TMEM41B (transmembrane protein 41B)
- KRT19 (keratin 19)
- SCLT1 (sodium channel and clathrin linker 1)
- REL (REL proto-oncogene, NF-kB subunit)
- ZMYM2 (zinc finger MYM-type containing 2)
- ASPH (aspartate beta-hydroxylase)
- BIRC6 (baculoviral IAP repeat containing 6)
- YEATS2 (YEATS domain containing 2)
- PLEC (plectin)
- WASF2 (WASP family member 2)
- ARPC2 (actin related protein 2/3 complex subunit 2)
- S100A6 (S100 calcium binding protein A6)
- LRRFIP1 (LRR binding FLII interacting protein 1)
- S100A11 (S100 calcium binding protein A11)
- JUP (junction plakoglobin)
- MDM2 (MDM2 proto-oncogene)
- CAPZA1 (capping actin protein of muscle Z-line subunit alpha 1)
- CST3 (cystatin C)
- ANKHD1 (ankyrin repeat and KH domain containing 1)
- FERMT1 (FERM domain containing kindlin 1)
- ESCO1 (establishment of sister chromatid cohesion N-acetyltransferase 1)
- MIDEAS (mitotic deacetylase associated SANT domain protein)
- RTN4 (reticulon 4)
- TLK1 (tousled like kinase 1)
- BAZ2A (bromodomain adjacent to zinc finger domain 2A)

Gene set: Demeclocycline_NCI-H1573
Demeclocycline perturbation in NCI-H1573 cell line (Tahoe Therapeutics)
